# BF-52-HF07_0.01uM

Organism: Homo sapiens
Source: Harmonizome dataset NIBR DRUG-seq U2OS MoA Box Gene Expression Profiles
Set type: drug perturbation
Association: gene-drug perturbation associations by differential expression of gene following drug perturbation
Measurement: gene expression by RNA-seq

Dose=0.01uM, APOA1 Expression Enhancers;BRD2/3/4/T BET familiy inhibitor;BRD4 inhibitor targeting BRD4 (Novartis, 24871506)

Increased expression (41):
TMEM258 FAU PLD6 UQCR11 RPS16 RPLP2 RPL35 RPL30 TOMM5 TIMM8B RPL36 NDUFB2 UXT RPS10 PFDN5 S100A6 SIVA1 RPL10A RPS7 ATP5MF ELOB NDUFA2 LAMTOR4 RPL34 RPS17
UPP1 NDUFA11 CHCHD2 RPS11 NBEAL1 NDUFB6 UBA52 C12orf57 NAA38 UBC RPS19 DDTL LGALS1 TIMM10 RPL19 ATP5IF1

Decreased expression (2):
- NFS1 (NFS1 cysteine desulfurase)
- CLU (clusterin)

Link: https://pubchem.ncbi.nlm.nih.gov/compound/24871506
